Set: 24hr phorone (part 1 of 2)
Species: Rattus norvegicus
Database: Enrichr library TG GATES 2020
Set type: genes differentially expressed in rat or human cells and tissues after a compound
Resource: https://toxico.nibiohn.go.jp/english/

Genes (3187):
Opn3, Angel2, Crtc2, Kpna1, Hccs, Aarsd1, Nsmce1, TPRGL, Capn5, LOC100909912, Exph5, Cct5, Fdft1, Zfp655, Ivns1abp, Rpl27a, App, Col1a1, Stab1, Lig1, Pld3, Cxcl11, Lyrm7, Atp6v1c1, Pih1d1,
Ptbp3, Albfm1, Gab1, Ppie, Nploc4, Pigx, Olr59, Icoslg, Esr1, Urb2, Ston2, Bckdha, Aldh5a1, Mcl1, Mcts2, Ndufa2, Slc39a8, Tsc22d2, Rab38, Bag3, Phf5a, Afm, Magt1, Wdr26, Ap1s3,
Egr2, Bhlhe40, Acsl1, Polb, Txndc12, Plin2, Gmfb, Bmf, Srxn1, Acot9, Rnf151, P2ry1, Sumf1, RT1-Da, Nt5c3b, Alkbh1, Gbe1, Zc3hc1, Kansl2, Evi2a, Ccdc92, Eif2b1, Txnrd1, Gsk3b, Osbpl11,
Gucy1a1, Chtf8, TMEM167, Calml4, Gnb1, Arl4a, Kiaa0040, Tmcc3, Pea15, Bag1, Nr4a1, Fads1, Naa10, Deptor, Gpr107, Nopchap1, Fam43a, Crip1, Slc66a3, Nr3c1, Mgmt, Rps15, Eif2d, Dnaja2, Thoc3,
Amacr, Irx1, Fastkd2, Hdhd2, Zng1a, Xtbd1, Cops4, Fam167b, Sema4g, Psmd7, Nop14, F9, Erlec1, Dcn, Tlcd1, C7h8orf33, Ndufv3, Cav2, Pef1, Ube2o, Hopx, Irak1bp1, Ddc, Abcc8, Psma6,
Etfbkmt, Igf2bp3, Atf4, Ggct, Pip4k2a, Fcgrt, Psmb2, Txnip, Ipo4, Golt1b, Nt5e, Cct2, Gpn1, Pgm1, Nars1, Trhde, Osgepl1, Simc1, Mllt1, Smpdl3b, Ebna1bp2, LOC100909675, Aktip, Akip1, Negr1,
LOC100911030, Cyp2t1, Sh3glb1, Sort1, Mettl22, LOC102555690, Bak1, Apobec1, Tmem177, Psmg4, Ccl3, Inhbc, Mrpl32, Abt1, Fdx2, Neurl3, Rps24, Lpgat1, Bhmt2, Acacb, Daam1, Tbrg4, Serpine1, Eef1akmt1, Lamc1,
Zfp330, Atp5if1, Srsf11, Rnf4, Hnrnpa3, Trak1, Cpa3, B2m, Fads3, Eppk1, Psmd1, Dph3, Gpt2, Uchl5, Olfml1, Ccl7, Umps, Atp2a2, Hectd4, Slc26a1, Polr3g, Psma7, Taf13, Sebox, Josd2,
Rarres1, Islr, Nfat5, Ca5a, Rpl27, Nob1, Tom1l1, Eef1akmt2, Nbn, Ndufaf1, Gdf15, Ptprf, Jmjd8, C12h12orf76, Tax1bp1, Sestd1, Sugct, LOC100909491, Slc61a1, Edc3, Itpr1, Dpm1, Asmtl, Papss1, Tlnrd1,
Rhbdf1, Cant1, Gpr108, Vkorc1, Sufu, Cdip1, Arhgap42, Enc1, Psma4, Col5a1, Adamtsl2, Tmbim6, Slc22a7, Noc4l, Tardbp, Rabggtb, Nr5a2, Fndc4, Avpr1a, Morf4l2, Slc38a3, Fam222b, Wdr3, Hnrnpf, Nup54,
Atp1b3, Me1, Naprt, Ank3, Gata6, Smn1, Crybg2, Pink1, Chd9, Sertad1, Slc37a4, Ihh, Aass, Cenpf, Myo5a, Nagk, Il1rap, St3gal6, Celf1, Slc22a17, Znhit3, Gstm2, Gsta4, Cog6, Ino80c, Pvr,
Rassf4, Aldh1l1, Rtn4ip1, Sqstm1, Xpo4, Rc3h1, Prr12, Myl9, Cct3, Kif5b, Prf1, Prss32, Lsm1, Nid2, As3mt, Pgs1, Ifrd2, Pxdc1, Pdk1, Fxr1, Ino80b, Slco2b1, Rpl18a, Mtg1, Prr13,
Dclre1b, Pcmtd2, Gclm, Nucleolin, Chpf2, Gpr68, Gtf2h1, Acot4, Cwc25, Tmt1b, Isy1, Ddx39a, Ptges2, Ntng1, Psen2, Xiap, Smarcad1, Wdr45b, Eif2b3, St3gal3, Slco1b2, S100a13, Pros1, Adrm1, Acot1,
Rps8, Ddit3, Wdr18, Ppargc1b, Ednrb, Cyp2e1, Armc1, Wdr45, Nfatc2, Tk1, Tsku, Rab20, Psme4, Apob, Cbx1, Timm22, B4galt5, Ttc27, Impdh2, Eloa, Tspan3, Adamts12, Lss, Efna5, Cfhr1,
Cryzl1, Sardh, Aspdh, Oas1a, Stn1, Dusp5, Prpf4b, Igfals, Riox1, Idi1, Acat1, Nkap, Aadac, Apcs, Rangrf, Cpt1a, Aurkaip1, Ppcs, Mrm3, Ttc1, Akr1b15, Hacd3, Utp11, Col6a2, Cdc37l1,
Inhba, Orc5, Pnkp, Atp2c1, Cstf3, Coro1a, Ints13, Trappc9, Map3k6, Bod1, Spryd3, Hectd2, Rprd1a, Tlcd3a, Abca3, Zfp639, Inhbe, Pafah1b2, Sod3, Fbxo30, TMEM181A, LOC102547700, Fgl1, Rbm19, Ugt2b7,
Dnajc5, Ammecr1l, Jmjd6, Kat2a, Spast, Epn2, Sc5d, Clpx, Aprt, Wdr54, Tnfrsf1a, Il13ra2, Emc6, Snrpb, Naa15, Psmc2, C1qbp, Kng2, Plpp2, LOC100909729, Trub1, Eri2, Htatip2, Sorl1, Gcsam,
Fzd1, Rpf2, Prox1, Man1c1, Rnase1l2, Cd63, Actr6, Prmt7, Baiap2, Pcgf6, Nfil3, Smarca2, Pdk3, Tollip, Bag2, Col3a1, Zfp422, Lepr, Lgals9, Coa3, Usp15, Mplkip, Kti12, Myo5b, St13,
Pop7, Cpq, Txn1, Dhx16, Dnaaf5, Smg8, Sync, Ppm1h, Tyrobp, Slc22a30, LOC102550246, Atg9a, Akr1c3, S100a4, Rbfa, Pa2g4, Gemin4, Abcf2, Pter, Me2, Efhd2, Cnot11, Tspo, Pla2g15, Acss2,
H6pd, Oxr1, Pdlim7, Nsf, Mfsd2a, Arfip1, Rhbdd3, Tmem163, Rpl14, Mettl3, Yars1, Xrcc5, Rcbtb1, Tom1l2, Myct1, Rpl6, Ripply1, Stard13, Ift38, Ddhd1, Eif3f, Csrp1, Atp6v1f, Rassf1, Brix1,
Adprs, Etfb, Trim35, Smpdl3a, Kcnj8, Pex39, Skap2, Lsm3, Mmp12, Slc17a4, Rnmt, Acox3, Suclg2, Cyp2c6, Wdr12, Ddx1, Tex264, Lipc, Eif4g2, Sh3bgrl2, Tmem14a, Acsf2, Pzp2, Ppm1g, Syf2,
Hgfac, Cldn10, Pold3, Cxhxorf38, Nup85, Anapc16, Lztfl1, Lims1, Dnajc2, Polr1c, Mcrip2, Psmb3, Hbs1l, Yars2, Adhfe1, Alyref, Ccna2, Mrpl21, Dnpep, Rpl34, Rnf113a1, Rpp25, Klhl24, RGD1564480, Nedd4l,
Gldc, Atosa, Atad3a, Copg1, Slc35f6, Hyal2, Gbp2, Entpd2, Socs5, Tsc22d4, Dcaf17, Smad5, Zfand5, Fxyd5, Dync1i2, Grwd1, Fam216a, Ccnc, Plek, Ctsl, Dazap1, Senp3, Slc7a11, Nup58, Rad17,
Pld1, Lsm4, Ly96, Abhd5, Pklr, Fads2, Snrpd1, Zfand1, Sgms1, Zkscan1, Rnf213, Otulinl, Bnip3, Dtwd1, Phgdh, Ddx31, Glyatl2, Nhej1, Cyp27a1, Clec10a, Gchfr, Tesk1, Iah1, Rbm11, Tecpr2,
Lsm8, Ticam1, Fah, Itga5, Cpd, Pam16, Rpa2, Cog2, Itga7, Tnfrsf12a, Hexa, Vcf1, Pbxip1, Erg, Ywhaz, Mcee, Ggcx, Pja2, Ubd, Snx18, Cdk20, Rnf207, Ttpa, Ids, Ppme1,
Gde1, Dhrs4, Itpr2, Rpl18, Pygl, Cdc25b, Isoc2a, LOC102552625, Pcyox1, Slc22a23, Nxpe2, Ctf1, Mx2, Mrpl49, Vsig10, Rdh7, C10h16orf90, Actn2, Idh2, Ccdc97, Eif3l, Pdcd6, Tmem11, Gadd45b, Rab35,
Nos3, Erap1, Nelfe, Nvl, Rybp, Hgh1, Gtf2a1, Rnf144b, Tomm20, Zbtb7a, Ipo11, Gpr146, Zcchc10, Tubg1, Pon3, Plpp3, Ccdc124, Ptprj, Psmb4, Dtx4, LOC102550606, Pafah1b3, Samd8, Crlf3, Atp11a,
PRSS43, Mtx1, Timm10b, Ramp1, Kynu, Txnl4b, Tmem176b, Tomm22, Atxn1l, Pdk2, Pdcd2l, Rnps1, Taldo1, Usp12, Vcan, Per3, Ccdc25, Itgb5, Pmm2, Etf1, Swt1, Kif3c, Phf23, Cyp2a1, Mrpl35,
Slc6a6, Pfn1, Srfbp1, Farsa, Abhd13, Pabpc1l2a, Gfus, Plscr1, Amigo2, Zbtb5, Os9, Pcbp2, Rcan2, Pofut2, Ero1b, Cd74, Trappc4, Asgr2, Ppp2cb, Pabpc1, Slc45a3, Pdrg1, Mrpl22, Rplp0, MEMO1P1,
Klf13, Fpgt, Dmgdh, Txnl1, Rarb, Cym, Siral2, Ca2, Ugt2a1, Gdf10, LOC100913005, Lims2, Col6a3, Haus6, Dhx37, N4bp2l2, Ift52, Slco1a1, Homer1, Ethe1, S100a6, Cdt1, Tmem120a, Apln, Sh3bgr,
Tatdn2, Cacybp, Emc10, Prdx6-ps2, Med6, Creg1, Kmt2c, Get1, Ggt5, Ghdc, Erp29, Exog, Get3, Tmem53, Paqr9, LOC102554026, Tmem176a, Pla2g12a, Akap7, Hpgd, Scarb2, LOC100912041, Hebp2, Tpd52l2, Mmp3,
Rtn4, Ppp4c, Tmtc1, Exoc5, Rab7b, Akap11, Leprotl1, Gorab, Grk5, Pacsin2, Agps, F8, Sqle, Haus8, Nup153, Rnls, Xpo1, Trip6, Col6a6, Cables1, Ppp6c, Cfap298, Ywhag, Nop16, Sh3gl3,
Gadd45a, Pex19, Azin1, Znhit6, Ipo13, Eif3i, Antkmt, Hgs, Cutal, Ppard, Abcb1a, Psmg3, Klc1, Adgrl2, Ccdc80, Btg3, Hikeshi, Gemin8, Ift88, Adap2, Pes1, Ivd, SMS-PS, LOC102557498, Hipk3,
Insig2, Chchd6, Chpf, Caprin2, Aloxe3, Rpl4, LOC102555400, Ddx52, Acadvl, Nup35, Slc22a8, Ackr4, Atp9a, Clcn3, Tbc1d31, Prdx4, Pmvk, Pop4, Mcur1, Anapc10, Nampt, Itgb1, Rnf152, Eif3b, Csk,
Tfb1m, Jun, Rab3d, Gucy1b2, Nnt, Ppid, Srd5a3, Ano10, Rbm34, Slc27a5, Bbs5, Aox1, Smarcc1, Greb1l, Col4a5, Neu2, Ddx54, Pard3, Ppp2r2a, Pnisr, Atp13a5, Kat6b, Serpina7, Fbxl5, Psmc3,
LOC100910973, Apoc4, Tusc3, Hsf1, Rps3, Rnf10, Tnfaip6, Sltm, Clybl, Ugt2b34, Ywhab, B4galt1, LOC100911038, Zmym1, LOC100911534, Gstp3, Trex1, Nol7, Zyg11b, Znrf2, Hyal3, Dnlz, Myc, Mpg, Nol12,
Dera, Rig1, Ms4a6a, Cdr2, Lhx2, Ube2a, RT1-Db1, Rt1-ec2, Pth1r, Tamm41, Rad23a, Thap7, Ptprk, Zfp772, Msrb2, Mrps18b, Sulf2, Iqgap2, Sfrp1, Pycr3, Fkbp2, Parl, Twsg1, Ipo7, Inip,
Ube2n, Pfn2, Arl6ip4, Tmem230, Shkbp1, Bhlhe41, Dync2li1, Kcmf1, Vcl, Tnfsf12, Csrnp1, Hbegf, Aspm, Cd83, Golga7, Arih2, Hdgf, Xrcc4, Arhgef37, Aimp2, Ca7, Sap30l, Pip4p2, Psmd12, Ydjc,
Sigirr, Csnk2a2, Dhfr, Mtmr2, Psmd5, Rbck1, Trmo, Aco2, Pgpep1, Kmt2a, Hdac11, Orc6, F12, Ccl5, Peds1, Ube2c, Rpp21, Spata13, Emid1, Psmd14, Sgms2, Dhps, Thumpd3, Snapc3, Rars1,
B3galnt1, Exoc1, Fabp12, Mbtd1, Timm10, Slc30a10, Morn4, Dennd2c, Myh11, Alas1, Rcbtb2, Sptssa, Smc5, Tshz1, Cyp2d3, Trappc14, Nudt9, Npas2, Cdk9, Mylk, IRGM1, Tppp, Entpd5, Mdfic, Dipk2a,
Mxd4, Anxa6, Anxa4, Actl6a, Rdh14, Rpap2, Hspbap1, Farp2, Uchl3, Srd5a1, Lrrc51, Cfap20, Them4, Zcchc24, Bud23, IGF1SL2, Gpx1, Dpyd, Prmt3, Ajuba, Tmx4, Slc41a2, Sars1, Cln3, Gpnmb,
Slc4a4, Cdc45, Slc22a18, Akr7a3, Smim14, Arl6ip5, Lrpap1, Prrc2a, Vnn1, Slc13a4, Erh, Hpn, Stard4, Gtf2f1, Dcaf13, Ppp3cc, Atp7b, Rpl12, Sugt1, Ipmk, Sparcl1, Tnpo1, Hgsnat, Eed, Zfand2a,
Bmp5, Acy3, Xylt2, Pals2, Col14a1, Fadd, Cox7b, Epha3, Hmox1, Senp2, Timm17a, Ankrd1, Chpt1, Pcolce, Gar1, Trappc6a, Slc1a2, Slc44a1, Ptpn4, Dixdc1, Ttc17, LOC684841, Chrna2, C11h21orf91, Parp9,
Acad8, Sult1c3, Giot1, Cab39l, Scly, Hsdl2, Kat7, Adss1, Arl8b, Efna1, Rab8b, Utp3, Enpp2, Mus81, Rrp7a, Copz2, Acads, Xpnpep1, Exosc8, Llph, Ftcd, Fahd2a, Tatdn3, Mettl16, Dtymk,
Helz2, Camlg, Ccn1, Med31, Cyp4v3, Ccdc117, Tstd2, Ranbp17, Ltv1, Vma12, Dab1, Abhd14b, Kidins220, Nit2, Cmya5, Plxna2, Trit1, Ramac, Sesn1, Avpi1, Aadat, Pcbd2, Pm20d1, Polr1h, Fam180a,
Adprh, Mrpl55, Eif4e2, Pdp2, Odf2l, Cops2, Rab40b, Agtpbp1, Csgalnact2, Kif3a, Cstb, Tomt, Aqp9, Mtx2, Utp14a, Stip1, Ppa2, Kmo, Mrps18c, Mrpl17, Aplp1, Ldlr, Sft2d2, Usf3, Eif3c,
Fam98a, Vdac2, Pde2a, Ceacam1, Hagh, Nxt1, Jpt1, Psmd4, Wdr11, PGAME1, Eapp, Nudt22, ENO1B, Clec7a, Rfc3, Slc15a1, Psmc4, Dtnb, Poteml2, Mafk, Phf14, Ccnh, Pagr1, Rnf141, C8b,
Gtse1, Cxxc5, Ccnk, Lrba, Bkgd, Stk4, Cyb561, Rala, Afg1l, Dusp22, Rere, Opa3, Utp18, Abi1, Glrx3, Pno1, Abcc5, Mapre1, Rrs1-ps9, Ubxn4, Gas6, Tgif1, Vezt, Nip7, Snap29,
Tdg, Tm9sf3, Dlc1, Ift81, Adgrv1, Myo1d, Pcid2, Mpv17l2, Ppara, Ganab, Tcp1, Zranb2, Pmpcb, Gpd1l, Wdr73, Mmd2, Tspan5, RT1-S3, Actr2, Camta1, Smim22, Ipp, Btrc, Gnai3, Zfp444,
Ypel5, Fam220a, Mki67, Rps6kb1, Lrp10, Aen, Rpl11, Nln, Rps15a, Zfp622, Psma1, Mrps28, Pclaf, Fmo1, Rnpep, Cela1, Slc9a9, Sae1, Rbm8a, Ap1g1, Skp1, Fkbp1a, Nipsnap1, Polr2e, Lyrm9,
Mphosph6, Serpine2, Ica1, Asgr1, Cd7, Naa20, Rbms3, Nus1, Ola1, Slbp, Slc12a9, Atad3aos, Tor1b, Ncdn, Mrpl47, Spon2, Ttc36, Chmp1a, Kpna4, Amy1, Tubb2a, Fbxl8, Thrsp, Bloc1s2, Coq8a,
Suox, Mccc2, Nup43, Nat9, Cxcl16, Zfp593, Cttn, Malsu1, Appl1, Arpc1b, Dhrs7b, Prune2, Dstl1, Prkar1a, Cetn4, Cd82, Colq, Tdrd3, Slc25a23, Nmt2, Setd7, Plvap, Adgre1, Hif1a, Trmt10c,
Phlda1, Mrpl24, Crem, Gtf2f2, Usp14, Ppp1r15a, Dbp, Sel1l, Gskip, Man1a1, Atp6v1b2, Gng2, Rbm42, Prpsap1, Mafg, Mettl2a, Gin1, Zfp532, Rab5if, Usp39, Gpld1, Bri3bp, Actr1a, Atp6v0c, Prkx,
Reps2, Tmem63a, Cxcl9, Cd276, Fkbp5, Nabp1, LOC102546766, Dus2, Mgst3, Bet1l, Cdca3, Eif1ax, Dyrk2, Ufd1, Tbl3, Eif1ad, Stx2, Abhd4, Pold1, Ablim1, Ubfd1, Dohh, Rplp2, Ruvbl1, Heca,
Hmcn1, Pacrgl, Zfyve21, Slc7a1, Smyd2, Antxr2, Masp2, Fbln5, Cgref1, Taf4b, Mccc1, Btbd2, Eif1-ps3, Igfbp3, Dcaf8, Zfp874b, Itpkc, Ppp1ca, Ptprd, Hnrnpa1, Pgm2l1, Cct8, Reep3, Ech1, Rb1,
Cnot6, Ephb6, Med21, Gnb1l, Fam110a, Vdac3, Ofd1, Dpy30, Mbl1, Cux1, Mpc1, Hibadh, Aldh6a1, Tchh, Acad10, Nrep, Acox2, Arhgef28, Cpsf2, Plekha5, Xpot, Map2k1, Gpx2, Lpcat3, Tp53rkb,
Ndn, Kdsr, Cwc15, Slc4a1, Ankrd50, Pank3, Baat, Tex30, Fbn1, Mfhas1, Trim28, Rcc2, Xpnpep2, Wfdc3, Nmt1, Dnajb1, Rpl19, Kat2b, Dhx36, Cebpg, Hgd, Socs2, Dbi, Mab21l3, Id4,
Sec63, Gng12, Sdcbp2, Ube2h, Coq8b, Anapc4, Dnajc24, Ptn, Ctdp1, Utp25, Ca1, Zfas1, Otc, Nlrx1, Exosc1, TMEM170, S100a8, Gck, Polr1d, Asns, Cct7, Acsl5, Castor2, Cadps2, Sult1c2a,
Atf3, Slc28a2, Trim5, Lox, Polr3e, Chmp4c, Dhdds, Igfbp7, Bpnt1, Sfr1, Dapk1, Arfgef2, Anxa7, Prap1, Adgrf5, Slc3a2, Ccnf, Tpi1, Zfp385a, Cobl, Rnase4, Pon2, Aldoa, Pamr1, Atf7ip,
Cpsf6, Nsmce3, Slc31a1, Wdr89, Cgn, Patj, Sult1e1, Cmss1, Gls2, Gls, Sh3bgrl3, Dcxr, Taf11l1, Kgd4, Tm7sf2, Adra2b, Cth, Exosc2, Fzd4, Hsd17b10, Mrpl51, Mzt2, Abcc6, Gpr15lg, Hspb1, Lgals3bp,
Zfp704, Lsm2, Qprt, Cgnl1, Lhpp, Pxmp2, Ercc1, Ecpas, Clock, Epcam, Mreg, Tjp1, Upp1, Cald1, Ube2d3, Zc3h14, Ociad2, Srp68, Slc27a2, Slc25a33, Rcn3, Nol11, Khdrbs1, Parp14, Osgin2,
Cyp17a1, Ubap1, Eef1d, Slc25a1, Rps6kc1, Dcun1d5, Psmb1, Zdhhc7, Aimp1, Srsf1, Psmd13, Rilpl2, Syne2, Rab30, Nox4, Lrrfip1, Cfap36, Slc60a2a, Prelp, Nr1d2, Pdia4, Caprin1, LOC102546784, Med7, Mcm6,
Ccnd1, Katna1, Oscp1, Srebf2, Eif4ebp1, Dcp2, Tsr1, Eif3g, Hexb, Lgalsl, Hars1, Cyp4f4, Sfxn3, Aplp2, Itih1, Sdcbp, Rab23, Fam174c, Fhit, Pfdn2, Mrpl45, Mpdz, Lifr, Gss, Apol7a,
Nsun2, Arap1, F5, Plbd2, Ndufa11, Dhcr7, Sfxn4, Afg2b, Hibch, Bud31, Cd14, Myg1, Pradc1, Fosl1, Lrp1, Cyp7a1, Naxe, Ddx28, Plxnc1, Dram1, Racgap1, Dlgap1, Suds3, Bzw2, Rrbp1
